Differentially Expressed Soluble Proteins In Hippocampus Of 8 Wk R6/2 Mice PXD004973
Mus musculus, Enrichr library HDSigDB Mouse 2021

Set type: gene signatures collected for Huntington's disease research
Resource: https://www.hdinhd.org/

Genes (524):
Abhd17b, Abi2, Acsl1, Acta2, Actc1, Actg2, Actn1, Actn4, Adap1, Adck1, Add1, Add2, Adgrl3, Adipor1, Adk, Agfg1, Ahsg, Akap13, Alyreffm7, Anapc1, Ankmy2, Anp32a, Aplp1, App, Appl1,
Arcn1, Arf5, Arfgap2, Arfip2, Arhgap21, Arhgap32, Arhgef2, Arhgef7, Arrb1, Asah1, Asns, Atat1, Atf2, Atg16l2, Atg4b, Atp1b2, Atp6ap1, Atp6v0c, Atp6v1a, Atp6v1b1, Atp6v1b2, Bcas3, Bcat1, Bpgm, Brinp2,
Bud13, C2cd2l, Cab39, Cabin1, Cacnb1, Cacng8, Cadm1, Cadm2, Camk2n1, Cand1, Cbfb, Cbln4, Cbx3, Cby1, Ccdc47, Cd81, Cdadc1, Cdc42, Cdh13, Cdh8, Cdk14, Celsr2, Cerk, Cfap43, Cfap69,
Chchd4, Chmp3, Chst12, Ciapin1, Cit, Ciz1, Clcn4, Clip3, Clns1a, Commd1, Commd9, Cops8, Copz1, Coq9, Cplx1, Cplx3, Cpt1c, Crat, Crlf1, Cryl1, Csad, Csnk2a1, Ctsl, Cx3cl1, Cyria,
Dbi, Dctn4, Dctn5, Ddb1, Dennd1a, Derl2, Dgkb, Dgke, Dhrs4, Dhx15, Dhx16, Dhx35, Dlat, Dld, Dnaja1, Dnaja3, Dnajc6, Dnm1, Dnm1l, Dolpp1, Dpp4, Dpysl3, Dpysl4, Dpysl5, Drg2,
Dusp8, Ebp, Ech1, Eef2, Ehd3, Eif4h, Eif5a, Eif6, Elf3, Elmo1, Elmod1, Ephb2, Erlec1, Esd, Ewsr1, Exoc1, Exoc2, Exog, Ezh1, Fam162a, Fam169a, Fam234a, Fam91a1, Farp2, Fbp1,
Fbp2, Fbxl6, Fbxo2, Fgf1, Fgr, Fhl2, Fibcd1, Fitm2, Fsd1, Fzd1, G3bp2, Gabarapl1, Gabrb3, Gad2, Galnt12, Gatd1, Gdap1l1, Git2, Glg1, Gnai3, Gnal, Gnat2, Gnb2, Gnb4, Gnb5,
Gpr155, Gpr162, Gprc5b, Gpt, Grb14, Gria3, Grm1, Gsk3b, Gspt1, Gsta13, Gstz1, H2ac19, H2ac20, H2ax, H2az1, H2az2, Hace1, Hbp1, Hck, Hddc2, Hic2, Hint2, Hip1r, Hmgcr, Hnrnpa1,
Hnrnpa2b1, Hnrnpa3, Hnrnph2, Hpcal4, Hps3, Hsbp1, Hspe1-rs1, Htra2, Huwe1, Igfbp2, Igsf9b, Ilf3, Inpp1, Isca1, Isy1, Itfg1, Itih3, Itprid2, Itsn1, Jmjd6, Kcna6, Kcnj3, Kctd9, Kdg4, L1cam,
L2hgdh, Lamp2, Lamtor4, Lars2, Lgals3, Lmf2, Lonrf3, Loxl2, Lrfn5, Lrp5, Lrrc57, Lrrc59, Lsp1, Ltn1, Lxn, M6pr, Mafk, Mageh1, Maoa, Maob, Map2k2, Map4k5, Map7d2, Mapk3, Mdm4,
Mef2a, Mff, Mgat1, Mgll, Mical3, Mink1, Mlec, Mob2, Mpp2, Mrpl10, Mrps18a, Mrps31, Msi1, Msmo1, Msr1, Mtch2, Mtcl1, Mtmr1, Mturn, Mvb12b, Myadm, Myo1d, Nans, Napg, Nbr1,
Ncan, Ncoa4, Ndrg3, Ndufa9, Ndufaf4, Ndufb4, Ndufb8, Ndufv2, Nedd4, Nenf, Nfix, Nme3, Nmt1, Nol3, Nos1, Nrbp2, Nt5c, Nudcd1, Numa1, Numb, Nup62, Nxf1, Nxn, Nxt1, Ociad2,
Oga, Ogfrl1, Osbp, Osgep, Pank2, Pard6b, Pcbp3, Pcsk1, Pcyt2, Pdcd10, Pde1b, Pdhx, Pdpr, Pdxk, Pdxp, Penk, Pfas, Pfdn6, Pfkp, Pfn1, Phf1, Phf3, Phka2, Phyhd1, Phyhip,
Pik3r1, Pik3r5, Pip5k1c, Pisd, Pkia, Plekho2, Plp1, Plxna1, Pmch, Pnp, Pofut4, Pon2, Ppp1ca, Ppp1r17, Ppp1r2, Ppp1r37, Ppp2r2a, Ppp2r5a, Ppp6c, Ppp6r2, Pptc7, Prcp, Prdx1, Prdx3, Prdx4,
Prex1, Prkx, Prr5, Prrc2c, Prrt2, Psmb1, Psph, Pstpip1, Ptcd1, Ptpmt1, Ptprn, Pts, Pus3, Qrsl1, Rab11a, Rab11b, Rab26, Rab36, Rab3il1, Rabif, Rac2, Rad1, Rbbp9, Rbfox3, Rbm12,
Rbm14, Rbm3, Rbm4, Rbm4b, Rbmxl1, Rcan1, Rft1, Rgl2, Rhoj, Ric8a, Rnf214, Rpgrip1l, Rpl13, Rpl13a, Rpl3, Rpl31, Rpl6, Rpl8, Rps26, Rps5, Rps6ka5, Rragd, Rtca, Rtn4, Rtn4rl1,
Ruvbl1, S100a10, Sacs, Scamp3, Sco2, Scrn3, Scube1, Scyl2, Sde2, Sdhb, Seh1l, Sel1l, Sepsecs, Serpinc1, Sh3pxd2a, Sh3rf1, Shisa6, Shroom3, Slc17a7, Slc17a8, Slc25a23, Slc25a4, Slc25a51, Slc30a1, Slc4a10,
Slc4a1ap, Slc8a2, Slfn5, Smc3, Smndc1, Sms, Snrnp200, Snrnp40, Snrpd3, Sowaha, Spen, Spi1, Srsf3, Ssb, Stat5b, Stk24, Stx1a, Stxbp3, Sub1, Sult1a1, Susd6, Syn2, Syngap1, Synpr, Syt3,
Tap2, Tatdn3, Tbc1d16, Tbc1d32, Tchp, Tet2, Tfrc, Thap11, Tigar, Timm10b, Timm50, Tiprl, Tlr2, Tm9sf2, Tmco1, Tmed7, Tmem120a, Tmem177, Tmem256, Tnc, Tob2, Tom1l2, Tpm1, Tra2a, Traf3,
Traf6, Tram1, Trap1, Trmt61a, Trub2, Tsen54, Tspoap1, Tspyl4, Tubb4a, Txn2, Txnrd2, U2af2, Uba6, Ube2g2, Ube2l3, Ublcp1, Ubqln2, Ubtd2, Ubxn7, Uhrf2, Unc5c, Unk, Uqcrh, Uros, Usp11,
Usp47, Vamp5, Vapa, Vat1, Vdac2, Vdac3, Vps26a, Vps26c, Vstm2b, Wasf1, Wasf3, Wdr13, Wnk3, Wwc1, Wwp1, Wwtr1, Xpnpep1, Yars2, Ywhag, Zcchc10, Zdhhc5, Zfta, Zfyve27, Zmiz2
